Gene list: Trametinib (DMSO_MIA PaCa-2
Species: Homo sapiens
Database: Harmonizome dataset Tahoe Therapeutics Tahoe 100M Perturbation Atlas
Description: Trametinib (DMSO perturbation in MIA PaCa-2 cell line (Tahoe Therapeutics)
Set type: drug perturbation
Association: gene-drug perturbation associations by differential expression of gene following drug perturbation
Measurement: gene expression by RNA-seq

Increased expression (100):
- SOD2 (superoxide dismutase 2)
- DST (dystonin)
- COL5A2 (collagen type V alpha 2 chain)
- ANXA1 (annexin A1)
- ERO1A (endoplasmic reticulum oxidoreductase 1 alpha)
- CFB (complement factor B)
- GNPDA1 (glucosamine-6-phosphate deaminase 1)
- ALDH1A1 (aldehyde dehydrogenase 1 family member A1)
- KMT2C (lysine methyltransferase 2C)
- ZNF292 (zinc finger protein 292)
- NAMPT (nicotinamide phosphoribosyltransferase)
- SPAG9 (sperm associated antigen 9)
- TNFAIP2 (TNF alpha induced protein 2)
- ADAM9 (ADAM metallopeptidase domain 9)
- DPYD (dihydropyrimidine dehydrogenase)
- GPRC5A (G protein-coupled receptor class C group 5 member A)
- EPHA4 (EPH receptor A4)
- WARS1 (tryptophanyl-tRNA synthetase 1)
- KDM3A (lysine demethylase 3A)
- APOLD1 (apolipoprotein L domain containing 1)
- EPB41 (erythrocyte membrane protein band 4.1)
- WSB1 (WD repeat and SOCS box containing 1)
- EGFR (epidermal growth factor receptor)
- SEMA3C (semaphorin 3C)
- GNGT1 (G protein subunit gamma transducin 1)
- B2M (beta-2-microglobulin)
- ADAR (adenosine deaminase RNA specific)
- FTH1 (ferritin heavy chain 1)
- GOLGA4 (golgin A4)
- PTPRJ (protein tyrosine phosphatase receptor type J)
- TRA2A (transformer 2 alpha homolog)
- SCD (stearoyl-CoA desaturase)
- ARRDC3 (arrestin domain containing 3)
- HELZ (helicase with zinc finger)
- FAM13A (family with sequence similarity 13 member A)
- MB21D2 (Mab-21 domain containing 2)
- CD109 (CD109 molecule)
- EEF1A1 (eukaryotic translation elongation factor 1 alpha 1)
- NR3C1 (nuclear receptor subfamily 3 group C member 1)
- HILPDA (hypoxia inducible lipid droplet associated)
- TNS3 (tensin 3)
- GCNT2 (glucosaminyl (N-acetyl) transferase 2 (I blood group))
- CALR (calreticulin)
- PABPC1 (poly(A) binding protein cytoplasmic 1)
- SFTPA2 (surfactant protein A2)
- ARHGAP12 (Rho GTPase activating protein 12)
- IFIT1 (interferon induced protein with tetratricopeptide repeats 1)
- WTAP (WT1 associated protein)
- PHF21A (PHD finger protein 21A)
- PNISR (PNN interacting serine and arginine rich protein)
- HNRNPH1 (heterogeneous nuclear ribonucleoprotein H1)
- QKI (QKI, KH domain containing RNA binding)
- DDIT4 (DNA damage inducible transcript 4)
- KLHL24 (kelch like family member 24)
- CDC73 (cell division cycle 73)
- P4HA1 (prolyl 4-hydroxylase subunit alpha 1)
- PDK3 (pyruvate dehydrogenase kinase 3)
- OGA (O-GlcNAcase)
- BRINP3 (BMP/retinoic acid inducible neural specific 3)
- WAC (WW domain containing adaptor with coiled-coil)
- OPTN (optineurin)
- EGLN1 (egl-9 family hypoxia inducible factor 1)
- MBNL2 (muscleblind like splicing regulator 2)
- TANC2 (tetratricopeptide repeat, ankyrin repeat and coiled-coil containing 2)
- HIF1A (hypoxia inducible factor 1 subunit alpha)
- ANLN (anillin, actin binding protein)
- NPEPPS (aminopeptidase puromycin sensitive)
- PTTG1IP (PTTG1 interacting protein)
- RAB1A (RAB1A, member RAS oncogene family)
- BABAM2 (BRISC and BRCA1 A complex member 2)
- STXBP5 (syntaxin binding protein 5)
- PHC3 (polyhomeotic homolog 3)
- IFI6 (interferon alpha inducible protein 6)
- CLIC4 (CLIC family member 4)
- CDK19 (cyclin dependent kinase 19)
- ISG15 (ISG15 ubiquitin like modifier)
- CUL4B (cullin 4B)
- GBP2 (guanylate binding protein 2)
- TMEM123 (transmembrane protein 123)
- LMNA (lamin A/C)
- TRERF1 (transcriptional regulating factor 1)
- UBE2H (ubiquitin conjugating enzyme E2 H)
- SMG1 (SMG1 nonsense mediated mRNA decay associated PI3K related kinase)
- FAM162A (family with sequence similarity 162 member A)
- RNF213 (ring finger protein 213)
- FNIP1 (folliculin interacting protein 1)
- SQSTM1 (sequestosome 1)
- NEK7 (NIMA related kinase 7)
- HNRNPA2B1 (heterogeneous nuclear ribonucleoprotein A2/B1)
- RSAD2 (radical S-adenosyl methionine domain containing 2)
- FHIP1A (FHF complex subunit HOOK interacting protein 1A)
- RBM39 (RNA binding motif protein 39)
- SKIC3 (SKI3 subunit of superkiller complex)
- HNRNPA1 (heterogeneous nuclear ribonucleoprotein A1)
- PGK1 (phosphoglycerate kinase 1)
- TAF15 (TATA-box binding protein associated factor 15)
- SRP54 (signal recognition particle 54)
- PER1 (period circadian regulator 1)
- IFIT3 (interferon induced protein with tetratricopeptide repeats 3)
- FXR1 (FMR1 autosomal homolog 1)

Decreased expression (100):
- VIM (vimentin)
- TM4SF1 (transmembrane 4 L six family member 1)
- PSD3 (pleckstrin and Sec7 domain containing 3)
- CD44 (CD44 molecule (IN blood group))
- SLC4A7 (solute carrier family 4 member 7)
- ERRFI1 (ERBB receptor feedback inhibitor 1)
- SRGAP1 (SLIT-ROBO Rho GTPase activating protein 1)
- TMSB10 (thymosin beta 10)
- IMMP2L (inner mitochondrial membrane peptidase subunit 2)
- MT2A (metallothionein 2A)
- TXNRD1 (thioredoxin reductase 1)
- CAPRIN2 (caprin family member 2)
- WWTR1 (WW domain containing transcription regulator 1)
- FMNL2 (formin like 2)
- BCAR3 (BCAR3 adaptor protein, NSP family member)
- ARHGAP5 (Rho GTPase activating protein 5)
- MACF1 (microtubule actin crosslinking factor 1)
- RAI1 (retinoic acid induced 1)
- NFAT5 (nuclear factor of activated T cells 5)
- SMURF2 (SMAD specific E3 ubiquitin protein ligase 2)
- PDE10A (phosphodiesterase 10A)
- NPAS2 (neuronal PAS domain protein 2)
- ZDHHC14 (zDHHC palmitoyltransferase 14)
- CMIP (c-Maf inducing protein)
- SERPINE1 (serpin family E member 1)
- APP (amyloid beta precursor protein)
- HSP90AA1 (heat shock protein 90 alpha family class A member 1)
- PHLDA1 (pleckstrin homology like domain family A member 1)
- ASAP1 (ArfGAP with SH3 domain, ankyrin repeat and PH domain 1)
- ITGB1 (integrin subunit beta 1)
- SLC38A2 (solute carrier family 38 member 2)
- UAP1 (UDP-N-acetylglucosamine pyrophosphorylase 1)
- TSC22D1 (TSC22 domain family member 1)
- RASSF8 (Ras association domain family member 8)
- HIVEP3 (HIVEP zinc finger 3)
- SEMA3A (semaphorin 3A)
- ASAP2 (ArfGAP with SH3 domain, ankyrin repeat and PH domain 2)
- EGR1 (early growth response 1)
- DLG1 (discs large MAGUK scaffold protein 1)
- PTPN12 (protein tyrosine phosphatase non-receptor type 12)
- IGF2BP3 (insulin like growth factor 2 mRNA binding protein 3)
- GCLM (glutamate-cysteine ligase modifier subunit)
- FLNB (filamin B)
- NT5E (5'-nucleotidase ecto)
- RABGEF1 (RAB guanine nucleotide exchange factor 1)
- POTEF (POTE ankyrin domain family member F)
- JUN (Jun proto-oncogene, AP-1 transcription factor subunit)
- UBC (ubiquitin C)
- EZR (ezrin)
- EHBP1 (EH domain binding protein 1)
- AGAP1 (ArfGAP with GTPase domain, ankyrin repeat and PH domain 1)
- TOP1 (DNA topoisomerase I)
- THSD4 (thrombospondin type 1 domain containing 4)
- ACTG1 (actin gamma 1)
- HMGA1 (high mobility group AT-hook 1)
- ZEB1 (zinc finger E-box binding homeobox 1)
- SPRY4 (sprouty RTK signaling antagonist 4)
- PYGL (glycogen phosphorylase L)
- SLC20A1 (solute carrier family 20 member 1)
- IL1RAPL1 (interleukin 1 receptor accessory protein like 1)
- NAV2 (neuron navigator 2)
- EREG (epiregulin)
- VMP1 (vacuole membrane protein 1)
- LRRFIP1 (LRR binding FLII interacting protein 1)
- PHLDB2 (pleckstrin homology like domain family B member 2)
- EIF4G3 (eukaryotic translation initiation factor 4 gamma 3)
- CXCL8 (C-X-C motif chemokine ligand 8)
- RAB7A (RAB7A, member RAS oncogene family)
- ANTXR2 (ANTXR cell adhesion molecule 2)
- CDK6 (cyclin dependent kinase 6)
- USP34 (ubiquitin specific peptidase 34)
- ITPR3 (inositol 1,4,5-trisphosphate receptor type 3)
- PRG2 (proteoglycan 2, pro eosinophil major basic protein)
- LOC112694756 (uncharaterized LOC112694756)
- SDCCAG8 (SHH signaling and ciliogenesis regulator SDCCAG8)
- HSP90B1 (heat shock protein 90 beta family member 1)
- ATP2B4 (ATPase plasma membrane Ca2+ transporting 4)
- UPP1 (uridine phosphorylase 1)
- HDAC9 (histone deacetylase 9)
- FBXO11 (F-box protein 11)
- CAPN2 (calpain 2)
- EMP1 (epithelial membrane protein 1)
- PTMA (prothymosin alpha)
- SPRED2 (sprouty related EVH1 domain containing 2)
- TRIP12 (thyroid hormone receptor interactor 12)
- ADARB1 (adenosine deaminase RNA specific B1)
- IGF2BP2 (insulin like growth factor 2 mRNA binding protein 2)
- ZBTB38 (zinc finger and BTB domain containing 38)
- ZMYND8 (zinc finger MYND-type containing 8)
- MCL1 (MCL1 apoptosis regulator, BCL2 family member)
- LOXL2 (lysyl oxidase like 2)
- RAP2B (RAP2B, member of RAS oncogene family)
- RGS4 (regulator of G protein signaling 4)
- MCTP1 (multiple C2 and transmembrane domain containing 1)
- SIPA1L3 (signal induced proliferation associated 1 like 3)
- DENND1A (DENN domain containing 1A)
- SRRM2 (serine/arginine repetitive matrix 2)
- PTK2 (protein tyrosine kinase 2)
- CSMD3 (CUB and Sushi multiple domains 3)
- BMERB1 (bMERB domain containing 1)
